Organism: Homo sapiens
Source: Enrichr library LINCS L1000 Chem Pert Consensus Sigs
Set type: genes differentially expressed after treatment with a drug or compound
Resource: https://maayanlab.cloud/sigcom-lincs/#/Download

Up-regulated or higher (242):
ABCA8, ACACA, ACLY, ACSL4, ACTG2, ACYP1, ADA, ADAM19, ADAMTS1, ADGRL2, ADIPOQ, AGL, AGTR1, AKAP12, AKAP7, AMIGO2, APEX1, APOD, APOL1, ARG2, ARHGEF7, ARMCX1, ARMCX2, ARMCX6, ASPM,
ATP11B, ATP8A1, ATP8B1, BCHE, BTG1, BTG2, C3, C7, CALHM2, CAMK2N1, CASP10, CASP8, CBX5, CCL5, CCNB2, CCNG2, CD200, CD69, CD8A, CDC20, CDC25B, CDC42EP3, CHORDC1, CHRDL1, CLCA2,
CNN1, CPB1, CREB1, CRYBG1, CSRP1, CXCL10, CYP4B1, DBI, DDX3Y, DEPP1, DHRS2, DMXL1, DPP4, DPYD, DPYSL3, DUSP22, E2F2, EFHD2, EFR3A, EIF1AY, ENG, FABP4, FASTKD5, FN1, G0S2,
GALNT6, GAS1, GBP1, GLS, GNLY, GREB1, GRWD1, GZMB, HLF, HMGB2, HMGCR, HOPX, HOXB2, HOXB7, HOXC6, HPGD, HSD17B11, HSD17B7, HSPA8, HSPH1, IDH1, IDO1, IER2, IFI16, IFI30,
IFITM1, IGF2BP3, JADE3, JUP, KCNMB1, KDM5D, KLK11, KLK2, KLK3, KLK5, KPNA2, KRT14, KRT15, KRT23, KRT5, KRT6A, LAMP5, LDOC1, LEPR, LGALS1, LGALS3BP, LMNB1, LMOD1, LPAR6, LRP2,
LSP1, MAGED1, MAOB, MAP4K4, MCAM, MCM5, MCUB, MEIS1, MEIS2, MLLT11, MLPH, MPPED2, MPZL2, MRPS16, MSMO1, MSN, MTERF3, MYCL, MYH11, NAV3, NEFH, NES, NKG7, NOP53, NPC2,
NPR3, NSG1, NTS, NUP210, NUSAP1, OGT, OLFML3, PCLAF, PCNA, PCP4, PDZK1, PEG3, PIP, PLAAT4, PLCB1, PLCXD1, PLIN1, PNISR, PRAME, PSMB3, PSMD2, PTGIS, PTPRA, PTPRE, PTX3,
QPRT, RAB3B, RBP1, RDH11, REEP5, RNF19B, RPS4Y1, RSRP1, S100A6, S100A8, SACS, SC5D, SCD, SCGB1D2, SCGB2A1, SCGB2A2, SCPEP1, SERPINB2, SFRP1, SKAP2, SLC11A2, SLC15A2, SLC23A2, SLC34A2, SMTN,
SNRPG, SOX10, SPART, SQLE, SRC, SST, ST6GAL1, ST6GALNAC5, STEAP1, SYNM, TAGLN, TARDBP, TBL1XR1, TBX3, TCTA, TFEC, TGFBR2, THAP12, TIMM9, TM4SF1, TNC, TNFAIP2, TNFAIP8, TPM2, TRIM29,
TSEN2, TSPAN14, TSPYL4, UFM1, UPK1B, USP9Y, UXT, VAMP1, VCAM1, VIM, VPREB3, VTCN1, WDR7, XYLT1, YWHAH, ZBTB20, ZNF589

Down-regulated or lower (245):
PFKFB3, POLR2I, MMP3, RFNG, WFDC1, CNBP, GPM6B, P3H2, CXADR, ARL14, TASOR2, ISG20, KIT, ECHDC3, STOM, CD55, TBC1D31, SNX13, FOXF2, OGDHL, NTRK2, FGFR2, F3, CTSE, NVL,
ZNF281, CADM1, DAP3, RIDA, NPDC1, HSPD1, MBP, CEACAM6, IFI27, SPINK1, SHB, TPD52L2, PDPK1, PER1, PCDH9, MUC4, ADGRF5, MUC5B, ANKRD11, POPDC3, MOXD1, PODXL, ANOS1, TNFRSF11B, CA8,
RNF130, RAB11FIP1, HEBP1, EPCAM, SDC2, CBFA2T3, TCEAL9, PDZD8, ZFAND3, KLF6, KLF5, HPCAL1, COL15A1, SQOR, PDPN, HSPA2, HEY1, OLFM4, PLS3, BAG1, CDK6, SPATS2L, LIMCH1, SPOCK2, CEACAM5,
DAXX, CHMP5, GOLM1, CHPT1, PON3, LRFN4, LUM, PDIA5, RETREG1, CTSH, MET, FKBP10, CEMIP, PLPPR4, UBE2E3, CNOT7, PPP2CB, C3AR1, BPHL, RELB, UTP14A, SYBU, IFRD2, PHYH, MXI1,
SAT1, SLC39A14, CHMP4A, ALDH2, TSPAN3, IL6R, GPC4, PACSIN3, HSD11B2, MUC2, SEMA3C, KLF9, TWIST1, SNAI2, PRSS12, SDC4, SDHB, CRK, MT1M, SH3GL2, LOXL2, PTCH1, GPRC5A, CEACAM7, PLEKHA1,
AOPEP, TSC22D3, FYB1, SLPI, MECOM, LRRFIP1, CTBP2, ME2, PALLD, DSG2, OLFML2B, RHOF, CA2, DDAH2, CPT1A, CALM3, ABLIM1, NSMF, BIRC3, RAB40B, PTGDS, TOMM20, AKR7A3, DUSP1, DLD,
XK, HIGD1A, TXNDC9, MGLL, PAPSS2, NEBL, ORM1, WNK1, ADORA2B, PER2, CNOT2, PUS7, PPT1, WAC, TSPYL5, RREB1, NUAK1, SLC2A4RG, TACC2, ACOX2, LTBP1, LAMB1, GRB7, THOC2, ALDH5A1,
ASAP2, DHTKD1, GOLIM4, PLA2G4A, ACOT13, SDS, DECR1, ODC1, MLF1, DNAJC12, NFIC, GFRA1, SPINK4, CPM, FCGBP, MORC4, CKB, MMP19, BRD2, ROBO1, NQO2, ID1, SET, GREM1, NAV2,
RGS1, PRKACB, COL5A1, BEX3, NDNF, DNAJC1, PIP5K1B, COL3A1, RCAN1, ALDH3B1, HSPA4L, NFE2L3, PPL, ASS1, RGCC, FOXA2, BMP2, EBNA1BP2, CLEC3B, EIF5A, ARNT2, RUBCNL, RNASET2, IMPA1, BRD4,
RGS10, EFEMP2, S100P, CHAC1, SLC39A8, TSPAN8, PTGES, IL7R, IKZF1, COL9A2, DDAH1, ATF3, CSRP2, PCSK1N, PAEP, POSTN, ASPN, MXRA5, IRS2, TGFA

Gene set: Thioproperazine
